# Doxorubicin (hydrochloride)_CFPAC-1

Organism: Homo sapiens
Source: Harmonizome dataset Tahoe Therapeutics Tahoe 100M Perturbation Atlas
Set type: drug perturbation
Association: gene-drug perturbation associations by differential expression of gene following drug perturbation
Measurement: gene expression by RNA-seq

Doxorubicin (hydrochloride) perturbation in CFPAC-1 cell line (Tahoe Therapeutics)

Increased expression (100):
SPTBN1, FNDC3B, SMAD3, MYH9, FAM13A, APP, TSC22D2, HSP90B1, PPP1R15A, ADAM9, NAMPT, SLC5A3, HSPA5, ELL2, OGA, TRIO, SAMD4A, SPAG9, CCNY, MYOF, RBPJ, RUNX1, HELZ, MAP4K4, ANKRD11,
VEGFA, ITGB1, HOOK2, CANX, HSP90AB1, ERO1A, TNIP1, DST, SEMA4B, HNRNPU, DYRK1A, PFKFB3, HUWE1, PCBP2, HIF1A, ARRDC3, GPRC5A, DTNA, FLNB, FHIP1A, GRB10, CTNNA1, PLAU, TPM3, UBA6,
NPM1, CLIP4, P4HA1, DDIT4, KMT2E, DHX15, YTHDC1, CCNL1, AKAP12, FXR1, DYNC1H1, APLP2, KMT2C, NFE2L1, KANSL1, RAB8B, CDC73, PLEC, NUP58, KDM3A, SLC2A1, FGFR1, PGK1, USP3, RBM39,
EEF2, PTPN14, MACF1, HNRNPC, MATR3, ZNF292, FNBP1L, BTAF1, ERRFI1, CTNND1, SUCO, HSPA8, MYO1B, YME1L1, RLF, CXCL8, ANXA2, MARCHF6, PJA2, HNRNPA2B1, KDM6A, FLNA, SLMAP, GPCPD1, CNOT1

Decreased expression (100):
GAPDH, MT2A, TMSB10, IFI27, B2M, HLA-B, KRT19, MMP7, TPT1, FTL, S100A6, ACTG1, EIF1, MT1X, ISG15, CP, RPL23, RPL35A, POTEF, APOL1, PTMA, S100A10, LCN2, RPLP1, RPL19,
VIM, RPS8, IFI6, TM4SF1, CSTB, COXFA4L3, HMGA1, RPS19, CNRIP1, EGR1, RPS24, RPL34, RPS21, IFITM1, LY6E, RPS29, PLAT, ZFP36L1, RPS23, RPL9, IFITM3, S100A11, RPL11, RPL31, ITGA2,
SERPINB1, CD55, ENO1, RPS25, FTH1, LOC102724023, SERPINA1, RPL28, RPL37A, RPS14, CALM2, RPS6, RPL36AL, PITPNC1, SP100, RAB7A, RPS27, MUC1, RPLP2, IFI16, HLA-A, RPL36A, SACK1A, ALCAM, IFIT3,
CALM1, MT1E, RPL12, PPDPF, LAMB3, LMNA, TIMP1, SLC38A1, GCC2, PABPC1, VDAC1, RPS13, YWHAB, MDK, LRRFIP1, RPLP0, LAMA4, PMP22, NUCKS1, RPS16, RPS5, MX2, RPS27A, CLDN4, GNAS
